Gene set: Ethanol-3000 mg/kg in Saline-Rat-Bone marrow-3d
Species: Rattus norvegicus
Database: Enrichr library DrugMatrix
Set type: genes differentially expressed in rat or human cells and tissues after a compound
Resource: https://ntp.niehs.nih.gov/drugmatrix/

Up-regulated or higher (290):
Abcb10, Acd, Acta1, Acyp1, Adora3, Adra1b, Akt2, Alad, Alas2, Alpk3, Amfr, Ankib1, Ankrd13c, Anxa1, Arl2bp, Arrb2, Asic3, Asxl1, Atg12, Atp2b1, Atp5f1a, Atp5mc3, Atp6v1a, Baat, Banf1,
Bcas2, Bles03, Bpgm, Bri3, Btf3, Ca2, Capn15, Carhsp1, Cblb, Ccl6, Ccna2, Ccni, Ccnt2, Cd1d1, Cd2bp2, Cdc42ep3, Cdc45, Cdca4, Cdh1, Cdk1, Cdk11bl1, Cdkn2c, Ceacam1, Cep85, Chd4,
Chst10, Churc1, Clcn1, Cpeb4, Cs, Ctbp1, Dapk1, Ddx42, Ddx54, Ddx6, Diaph1, Dnajc9, Dot1l, Dusp7, Dync1i2, Dync1li2, Eri1, Espl1, Faap24, Fads1, Fam117a, Fam193b, Fcna, Fos, Foxn3,
Furin, Gars1, Gch1, Gda, Ghdc, Gins1, Gldc, Glod5, Glul, Gmfg, Gpcpd1, Gripap1, Gsta2, Gstp1, Gtf2h5, Gypc, H1f0, Haus4, Hectd1, HIAT1, Hk1, Hmbs, Hmga2, Hmgb2, Hnrnpk,
Hrg, Hspe1, Ifngr1, Incenp, Inhbe, Irak1, Irf9, Jagn1, Jmjd1c, Katnbl1, Kcna2, Kgd4, Pnp, Kmt2c, Lage3, Larp1, Larp4b, Leng9, Lgals3, Lgals3bp, Lig4, LOC120102456, LOC286991, Lyl1, Lypla2,
Maf, Maf1, Mat2b, Mcm5, Mcpt4, Mdc1, Med1, Med24, Med25, Memo1, Mfn2, Mgat3, Mgst1, Minpp1, Mknk1, Mmp2, Mob2, Mpst, Mrfap1, Mrpl53, Mrps12, Mrps5, Mtmr2, Mutyh, Mvk,
Myo9b, Nap1l4, Ncapd2, Ncoa1, Ndufb8, Nedd4l, Nfe2l2, Nlgn2, Nme2, Notch2, Nptxr, Nudt21, Nup107, Nup210, Nup93, Oas1k, Oser1, Otud4, Pabir1, Pacc1, Pan3, Papss1, Park7, Pecr, Pgk1,
Pgm2l1, Pi4ka, Pip4k2a, Pip5k1b, Pkd2, Pklr, Pld2, Pnpla2, Pnrc1, Pola2, Polr2f, Pom121, Pon2, Popdc2, Pphln1, Ppp1r13b, Ppp1r9b, Ppp4r3a, Prc1, Prg2, Prkar2a, Prps1, Psme2, Ptgds, Ptpa,
Ptpn11, Ptprj, Qki, Rac1, Racgap1, Ran, Ranbp9, Rbbp6, Rbm3, Rcor1, Rere, Rfc1, Rfx1, Rfx7, RGD1561181, RGD1564906, Rgs12, Rmnd5a, Rnasel, Rnps1, Rpia, Rpl23, Rpl6, Rps19, Rps20,
Rrp7a, Runx1, Sars1, Scn4a, Sec31a, Selenoh, Serpini2, Sert1, Sertad2, Sf3b2, Shmt2, Sik1, Slc35b3, Smox, Snrnp27, Snrpel1, Snx3, Snx5, Spon2, Srxn1, Ssx2ip, Stard7, Stmn1, Sub1, Syvn1,
Tacr1, Tk1, Tmem14c, Tnf, Trappc1, Triobp, Tsc22d4, Tuba1b, Tubb4b, Tubb5, Txn1, Tyrobp, Uba2, Ube2b, Ubxn6, Uhrf2, Urod, Usp1, Usp2, Usp5, Vdac2, Vdac3, Vim, Vps51, Vps72,
Wbp2, Wdr13, Wdr26, Wdr83os, Wipf1, Xpo1, Xpo7, Ybx3, Ypel4, Zfp36l2, Zfp422, Zfp536, Zfp644, Zmat2, Zranb2

Down-regulated or lower (310):
Arhgdib, Ccdc59, Nudt16l1, Ckap5, Psmb9, Top1, Flna, Ilk, Trim28, Ncln, Rps3a, Dusp11, Nxt1, Rpl12, Slc7a5, Lcn2, Adrb2, Cdc5l, Atg101, Acadl, S100a9, Hspa8, Ints13, Mpp1, Arpc1b,
Rassf5, Ctsz, Lrg1, Map4k3, Atp5pb, Psmd4, Apoo, Txnip, Zfx, Fam76a, Rasa3, Nsa2, Ibsp, Spp1, Lamtor2, Cnp, Col10a1, Rbm10, Creg1, Jchain, Il2rg, Abtb1, Tnpo3, Scoc, Cnn2,
Sumo3, Taldo1, Ubqln1, Gdi2, Cox5a, Tpt1, Sdcbp, Tmcc2, Usp3, Psmd2, Erp29, Bnip3l, Tspan8, Arap1, Ddx27, Csde1, Rps15, Arl4a, Calm2, Gabarap, Cmpk1, Khk, Ypel3, Tarbp2, Sptbn1,
Eif4e2, Mrpl17, Prdx1, Itgb2, Ppp2ca, Chst12, Rnf130, Emc6, Nsmaf, Grk2, Gusb, Ppp1ca, Lyz2, Eif3h, Cenpt, Rpl10a, Rnf10, Snrpb, Zfp36l1, Cd36, Polr2g, Rps10, Dynll1, Lyar, Eif4e,
Rps17, Serbp1, Prpf38b, Sae1, Prr13, Eef1g, Prr14, Plcl2, Tfrc, Cdr2, Cln6, Cdc25b, Selenow, Cops9, RGD1563521, Calm3, Sap18, Cd63, Ywhah, Tnc, Tpm4, Hemgn, Col9a2, Ewsr1, Nfe2,
Akap4, Mrpl32, Sfpq, Atp6v0b, Psmb3, Orm1, Trir, Ap1s2, Use1, Fkbp11, Npm1, Psma5, Bach1, C1h11orf98, Ndufb10, Rgs2, Ybx1, Ola1, Tmbim6, Ssr2, Mmp9, Aif1, Plac8, Eif2s1, Ptpn18,
Zfand6, Hck, Isca1, Prph, Arid2, Mif, Hp, Lcp1, Srm, Ifit1, Psmb7, Eif3g, Alox15, Vsir, Mrpl45, Dennd4b, Cdc42, Ldha, Mvd, Bcap31, Cd74, Col1a1, Actl6a, Ldhal1, Fth1,
Kdelr2, Gpc1, Sike1, Arhgap45, Pgam1, Wdr45, Card19, Ivd, Rpl32, Prkd3, Eif4a1, Atp6v1c1, Gpx3, Atp5mc2, Gss, Cdipt, Nme1, Dhrs11, Pttg1ip, Rps8, Pcolce, Ddx39a, Mrps9, Cr1l, Cox14,
Ppp1r18, Acsl3, Rhog, Itm2c, Atp5mc1, Pts, Sparc, Tardbp, Pgap6, Nkg7, Snw1, Etf1, Cmtm7, Rnaset2, Rbm39, Smco4, Rexo2, Tmem50a, Samm50, Serp1, Ncbp1, Dusp2, Dstn, Plod2, Clk4,
Hspa5, Guk1, Apoe, Atosb, Ptpn6, Tmed9, RT1-Da, Lsp1, Cotl1, Id3, Prdx2, Rfc3, Septin2, Usp7, Abtb2, Hnrnpm, B3GNT1, Rps6, Cbfb, Ifrd1, Srsf3, S100a4, Arf5, Srgn, Adprs,
Cd37, Commd6, Spcs3, C1qa, Hmgn1, Rcn3, Bsg, Psma4, Jtb, Col6a3, LOC366772, Dars1, Mrpl28, Lsm8, Dhrs1, Ppp2cb, Ap2m1, Cnppd1, Rab11a, Psmd13, Rpl10, Ostf1, Kifc1, Gpnmb, Fbxo7,
Rab5if, Slc40a1, Spc24, Acp5, Bola1, Dnaja2, Ptpro, Rpsa, Atp5f1c, Nsun2, Tmem223, Dek, Rab29, Eef1b2, Zup1, Atp6ap2, Alox5ap, Rab27a, RT1-DMb, Bnip2, Emb, Akap17a, Pglyrp1, Cd53, Limd2,
Fbxl5, Cdv3l1, Prelid1, Mdh2, Acta2, Ucp2, Cox7b, Msrb1, Mkrn1, Dis3l
